# CRCGN008_HEPG2_24H:K16

Organism: Homo sapiens
Source: Harmonizome dataset Carcinogenome Chemical Perturbation Carcinogenicity Signatures
Set type: small molecule perturbation
Association: gene-small molecule perturbation associations by differential expression of gene following small molecule perturbation
Measurement: gene expression by L1000 assay

(2s)-2-amino-4-(2-aminophenyl)-4-oxobutanoic acid 2.52 um perturbation at 24 h in HEPG2 (Carcinogenome)

Increased expression (41):
- CHN1 (chimerin 1)
- E2F2 (E2F transcription factor 2)
- CHMP6 (charged multivesicular body protein 6)
- HLA-DMA (major histocompatibility complex, class II, DM alpha)
- PRKCD (protein kinase C delta)
- DYNLT3 (dynein light chain Tctex-type 3)
- MEST (mesoderm specific transcript)
- CCL2 (C-C motif chemokine ligand 2)
- HERC6 (HECT and RLD domain containing E3 ubiquitin protein ligase family member 6)
- CDPF1 (cysteine rich DPF motif domain containing 1)
- CNPY3 (canopy FGF signaling regulator 3)
- GPER1 (G protein-coupled estrogen receptor 1)
- APBB2 (amyloid beta precursor protein binding family B member 2)
- GADD45A (growth arrest and DNA damage inducible alpha)
- DENND2D (DENN domain containing 2D)
- LPAR2 (lysophosphatidic acid receptor 2)
- PSMB8 (proteasome 20S subunit beta 8)
- BAMBI (BMP and activin membrane bound inhibitor)
- KIF20A (kinesin family member 20A)
- CDK19 (cyclin dependent kinase 19)
- SSBP2 (single stranded DNA binding protein 2)
- NME7 (NME/NM23 family member 7)
- NFATC4 (nuclear factor of activated T cells 4)
- FOS (Fos proto-oncogene, AP-1 transcription factor subunit)
- JADE2 (jade family PHD finger 2)
- RNFT2 (ring finger protein, transmembrane 2)
- TXNL4B (thioredoxin like 4B)
- CYCS (cytochrome c, somatic)
- KLHL9 (kelch like family member 9)
- PARP12 (poly(ADP-ribose) polymerase family member 12)
- UBE2L6 (ubiquitin conjugating enzyme E2 L6)
- ADH5 (alcohol dehydrogenase 5 (class III), chi polypeptide)
- TBP (TATA-box binding protein)
- EZH2 (enhancer of zeste 2 polycomb repressive complex 2 subunit)
- IFIT1 (interferon induced protein with tetratricopeptide repeats 1)
- METRN (meteorin, glial cell differentiation regulator)
- OLA1 (Obg like ATPase 1)
- BPHL (biphenyl hydrolase like)
- STXBP2 (syntaxin binding protein 2)
- SMYD3 (SET and MYND domain containing 3)
- CCP110 (centriolar coiled-coil protein 110)

Decreased expression (32):
- ZNF586 (zinc finger protein 586)
- NUP85 (nucleoporin 85)
- HERPUD1 (homocysteine inducible ER protein with ubiquitin like domain 1)
- MRPS2 (mitochondrial ribosomal protein S2)
- TLCD3A (TLC domain containing 3A)
- FASTKD5 (FASTK mitochondrial RNA regulator 5)
- FGFR4 (fibroblast growth factor receptor 4)
- RNF167 (ring finger protein 167)
- LGMN (legumain)
- HSPA8 (heat shock protein family A (Hsp70) member 8)
- FHL2 (four and a half LIM domains 2)
- SESN1 (sestrin 1)
- CRK (CRK proto-oncogene, adaptor protein)
- CCNB1 (cyclin B1)
- MACF1 (microtubule actin crosslinking factor 1)
- NRIP1 (nuclear receptor interacting protein 1)
- MRPS7 (mitochondrial ribosomal protein S7)
- OXA1L (OXA1L mitochondrial inner membrane insertase)
- FEM1C (fem-1 homolog C)
- KCTD2 (potassium channel tetramerization domain containing 2)
- CDR2L (cerebellar degeneration related protein 2 like)
- SYNDIG1 (synapse differentiation inducing 1)
- SYNGAP1 (synaptic Ras GTPase activating protein 1)
- ITFG1 (integrin alpha FG-GAP repeat containing 1)
- IREB2 (iron responsive element binding protein 2)
- ENTPD6 (ectonucleoside triphosphate diphosphohydrolase 6)
- SREK1IP1 (SREK1 interacting protein 1)
- CASP7 (caspase 7)
- ITGAV (integrin subunit alpha V)
- CLIC4 (CLIC family member 4)
- CRYBG3 (crystallin beta-gamma domain containing 3)
- ST3GAL1 (ST3 beta-galactoside alpha-2,3-sialyltransferase 1)
